Organism: Homo sapiens
Source: Harmonizome dataset CMAP Signatures of Differentially Expressed Genes for Small Molecules
Set type: small molecule perturbation
Association: gene-small molecule associations by differential expression of gene following small molecule perturbation
Measurement: gene expression by microarray

Increased expression (100):
ACADS, ACP5, ADAM22, AGXT, AHNAK, AK1, AKT3, APOC1, APOE, ARL2BP, ATP13A2, BCL3, CACNB4, CD1A, CEP164, CFAP410, CHPF, CHRNE, CLCA2, CLTA, COL6A1, CREM, CTDSPL, CUL7, DNAI2,
DNAJA4, DPEP2, ELAC2, ELL, EMP1, EPM2A, EPS8L1, EXOSC2, EXTL3, FAIM2, FASLG, FGFR2, GALR3, GNAQ, GP1BA, GPATCH4, GPR15, GPR35, GPX3, GRM1, H1-3, HAB1, HECW1, HLA-DOA, HOXB7,
HTR7, IGFBP5, KCNAB1, KCNJ5, KIR2DL1, KLHL27, KRT17, LARGE1, LRP4, MAP7, MARCKS, MCM3AP, MIR9-1HG, MKRN3, MYO7A, NF1, NF2, NPC1, NRCAM, NUDT18, NUDT7, OR10J1, PARP3, PCGF2, PCNX2,
PCSK6, PER1, PER3, PIGR, PLA2G2A, PPT2, PRSS21, RABEP2, RCAN2, SLC48A1, SLC4A1, SLC7A8, SMURF1, SNRNP200, SP1, SPIB, SSTR5, TNFAIP1, TUBD1, USB1, WTAP, YPEL1, ZNF132, ZNF215, ZNF365

Decreased expression (98):
- SMR3A (submaxillary gland androgen regulated protein 3A)
- AGPAT4 (1-acylglycerol-3-phosphate O-acyltransferase 4)
- IGLV1-44 (immunoglobulin lambda variable 1-44)
- RBFOX1 (RNA binding fox-1 homolog 1)
- CD82 (CD82 molecule)
- TNS2 (tensin 2)
- RAPGEFL1 (Rap guanine nucleotide exchange factor like 1)
- ACAD10 (acyl-CoA dehydrogenase family member 10)
- CCL20 (C-C motif chemokine ligand 20)
- CELP (carboxyl ester lipase pseudogene)
- POLR1HASP (POLR1H antisense, pseudogene)
- STAG3L4 (STAG3 cohesin complex component like 4 (pseudogene))
- KCNS1 (potassium voltage-gated channel modifier subfamily S member 1)
- FGFBP1 (fibroblast growth factor binding protein 1)
- CRY2 (cryptochrome circadian regulator 2)
- GSTCD (glutathione S-transferase C-terminal domain containing)
- TMEM212 (transmembrane protein 212)
- ZNF177 (zinc finger protein 177)
- ZNF32 (zinc finger protein 32)
- LOC730101 (uncharacterized LOC730101)
- PCDHGB5 (protocadherin gamma subfamily B, 5)
- ODAD2 (outer dynein arm docking complex subunit 2)
- ZNF747 (zinc finger protein 747)
- SIK1 (salt inducible kinase 1)
- MEGF8 (multiple EGF like domains 8)
- PYGB (glycogen phosphorylase B)
- SLC44A1 (solute carrier family 44 member 1)
- ATP8B2 (ATPase phospholipid transporting 8B2)
- BHLHE41 (basic helix-loop-helix family member e41)
- DNAJC1 (DnaJ heat shock protein family (Hsp40) member C1)
- ZNF223 (zinc finger protein 223)
- ZNF428 (zinc finger protein 428)
- TAS2R10 (taste 2 receptor member 10)
- ZIC3 (Zic family zinc finger 3)
- CDK3 (cyclin dependent kinase 3)
- TRANK1 (tetratricopeptide repeat and ankyrin repeat containing 1)
- OR1G1 (olfactory receptor family 1 subfamily G member 1)
- SEC31B (SEC31 homolog B, COPII component)
- MINAR1 (membrane integral NOTCH2 associated receptor 1)
- RNF126P1 (ring finger protein 126 pseudogene 1)
- RAB33A (RAB33A, member RAS oncogene family)
- RFPL3 (ret finger protein like 3)
- PIM1 (Pim-1 proto-oncogene, serine/threonine kinase)
- DNMBP (dynamin binding protein)
- TMEM140 (transmembrane protein 140)
- MXD3 (MAX dimerization protein 3)
- FBXL7 (F-box and leucine rich repeat protein 7)
- ZNF155 (zinc finger protein 155)
- DSPP (dentin sialophosphoprotein)
- ZBTB22 (zinc finger and BTB domain containing 22)
- LIME1 (Lck interacting transmembrane adaptor 1)
- DTX4 (deltex E3 ubiquitin ligase 4)
- IFNA14 (interferon alpha 14)
- LOXL3 (lysyl oxidase like 3)
- RAB13 (RAB13, member RAS oncogene family)
- IGFBP4 (insulin like growth factor binding protein 4)
- LSM14B (LSM family member 14B)
- ITIH2 (inter-alpha-trypsin inhibitor heavy chain 2)
- TGFBR3 (transforming growth factor beta receptor 3)
- MBOAT2 (membrane bound glycerophospholipid O-acyltransferase 2)
- LRFN4 (leucine rich repeat and fibronectin type III domain containing 4)
- HCAR3 (hydroxycarboxylic acid receptor 3)
- SLC12A9 (solute carrier family 12 member 9)
- MNX1 (motor neuron and pancreas homeobox 1)
- PKD1L1-AS1 (PKD1L1 antisense RNA 1)
- IL12B (interleukin 12B)
- OLR1 (oxidized low density lipoprotein receptor 1)
- CDKL3 (cyclin dependent kinase like 3)
- ETV4 (ETS variant transcription factor 4)
- KLF1 (KLF transcription factor 1)
- ENO3 (enolase 3)
- TNNT1 (troponin T1, slow skeletal type)
- CD1C (CD1c molecule)
- BIRC3 (baculoviral IAP repeat containing 3)
- BICRA (BRD4 interacting chromatin remodeling complex associated protein)
- PLCD1 (phospholipase C delta 1)
- DENND4C (DENN domain containing 4C)
- BPHL (biphenyl hydrolase like)
- LOC100287590
- CHRNA6 (cholinergic receptor nicotinic alpha 6 subunit)
- N4BP2L2-IT2 (N4BPL2 intronic transcript 2)
- UNC119 (unc-119 lipid binding chaperone)
- STEAP1 (STEAP family member 1)
- GK3 (glycerol kinase 3)
- RPL13P5 (ribosomal protein L13 pseudogene 5)
- TMEM254 (transmembrane protein 254)
- TP53I3 (tumor protein p53 inducible protein 3)
- RETN (resistin)
- GP6 (glycoprotein VI platelet)
- CDHR2 (cadherin related family member 2)
- CRABP2 (cellular retinoic acid binding protein 2)
- TSPAN13 (tetraspanin 13)
- BTBD8 (BTB domain containing 8)
- STX1A (syntaxin 1A)
- JHY (junctional cadherin complex regulator)
- IRF2BP1 (interferon regulatory factor 2 binding protein 1)
- CORT (cortistatin)
- CHRNA10 (cholinergic receptor nicotinic alpha 10 subunit)

Set: propoxycaine-6161
